Organism: Mus musculus
Source: Enrichr library RNAseq Automatic GEO Signatures Mouse
Set type: genes differentially expressed between conditions of a GEO RNA-seq study

Up-regulated or higher (250):
Flnc, Mef2c, Mtrnr2l7, Map3k20, Tcea3, Fbxo31, Ldb3, Mpc1, Abca8a, Phkg1, Ehbp1l1, Anapc5, Dmpk, Mylpf, Neurl1a, Synpo2, Neb, Dnajb5, Tuba4a, Macrod1, Actn3, Capza2, Tnni2, Klhl31, Phkb,
Pbxip1, Txlnb, Ptp4a2, Rhobtb3, Cped1, Gm7336, Dmd, Prkar2a, Abcb4, Alpk3, Adss1, Nnt, Phyh, Ndufc1, Retreg1, Pals2, Sar1b, Me3, Aco2, Cdh13, Atl2, Slc25a25, Abcc9, Pkia, Myom1,
Myh4, Pde4dip, Tmod1, Ttll7, Plin4, Cryab, Pkm, Prkca, Oat, Scn1b, Sucla2, Coq10a, Wfdc1, Crat, Pdlim5, Fmod, Ube2d1, Mapk12, Ankrd9, Gyg1, Rragd, Pdha1, Lrrc39, Rtn2, Pink1,
Des, Cox7b, Ndrg2, Prkab2, Smad3, Tnnt3, Cop1, Jph2, Ell2, Dcn, Bzw2, Cd24a, E2f6, Rhoq, Cfl2, Capn3, Sema3c, Gm10053, Cycs, Gphn, Nr1d2, Mbnl1, Plxdc2, Fundc2, Ndufb5, Ghr,
Irs1, Agl, Atp5mj, Bnip3, Mrpl42, Rilpl1, Gm13339, Smpx, Eif1ax, Ndufb4, Trip10, Ccdc91, Tpm2, Schip1, Mdh1, Rtn4, Psme4, Ubac1, Mllt3, Cox7a1, Tuba8, Klhl41, Ndufs1, Myom2, Tmod4,
Stat5b, Mlf1, Aldoa, Dbp, Pdzrn3, Tle5, Pcmtd1, Chchd3, Cacna1s, Coq9, Slc25a4, Phtf2, Pgam2, Mybpc2, Kif1b, Tpi1, Rnf217, Phka1, Lpin1, Btbd1, Gpam, Uqcrfs1, Narf, Sdhb, Zcchc24,
Reep1, Ldha, Ttn, Bin1, Sord, Cap2, Prkcq, Aqp1, Ndufv2, Ybx3, Pfkm, 4930453N24Rik, Jph1, Sh3bgr, Plaat3, Camk2g, Got1, Tspan8, Pygm, Park7, Tef, Fhl1, H1f2, Sod2, Kbtbd12,
Nek7, Sms, Gstm2, Acta1, Hspb6, Fry, Tln2, Csde1, Nrap, Tars3, Slc25a12, Epm2a, Chchd10, Mmut, mt-Nd3, Asrgl1, Kansl1l, Nipsnap2, Homer1, Parp3, Ankrd23, Pgm2, Tpm1, Sgcb, mt-Atp8,
Zbtb20, Epdr1, Glul, Asb2, RP24-560O24.2, Sorbs2, Svil, Gm13341, Acyp2, Mb, Lrrc20, Gm13394, Zyg11b, Pvalb, Mpdz, Arrdc2, Lama2, Gpt2, Fem1a, Ccng1, mt-Co3, Smoc2, Creb5, Fbln2, Srl,
Atp1a2, Ugp2, Dcaf6, Smim10l1, Tnxb, Atp5f1c, Adsl, Gmpr, Cep85l, Ndufb9, Cpeb3, Klf9, Tmem38a, Clec2d, Tmem126a, Ak1, Pdk4, DUSP13, Vdac1, Msi2, Uqcrb, Ccdc107, Eno3, Coq8a

Down-regulated or lower (250):
Abcb1b, Actg1, Actn4, Adam10, Adcy7, Adgrg1, Adgrg6, Afap1, Afap1l2, Alpl, Ankrd13a, Anp32b, Anxa2, Anxa4, Appbp2, Arf2, Arhgdia, Arhgef1, Arhgef6, Arid3a, Atp11a, Atp1a1, Atp6v0c, Atxn10, Basp1,
Baz2a, Bbx, Bcar3, Bclaf3, Brd3, Brd4, Brpf3, Ca4, Cald1, Cd164, Cd63, Cd9, Cdc42bpb, Cdh5, Cdkn1c, Cds1, Cfl1, Clip2, Cmtm4, Cnn2, Cnn3, Col4a1, Col4a2, Creb3, Csnk1d,
Csrp1, Ctdspl, Ctnna1, Ctnnd1, Ctr9, Cttn, Cul4b, Cul7, Cyb5r3, Daam1, Dbnl, Ddb1, Ddr1, Dlg5, Dlgap4, Dnaja1, Dock5, Dock8, Dsc2, Dsg2, Dsp, Ehd1, Eif1a, Entpd1, Erlin2,
Ero1a, Ets2, Ezr, F11r, Fam91a1, Fbxl19, Fkbp1a, Flnb, Fn1, Fscn1, Ganab, Gga2, Git2, Glmp, Gm11410, Gm15542, Gm2a, Gnai2, Gnai3, Gnb1, Gnb2, Gng12, Gpr137b, H3f3b, Hic2,
Hmgn2, Hnrnpa1, Hnrnpa2b1, Hnrnpa3, Hsp90aa1, Hsp90b1, Ifnar1, Igf2, Igf2bp2, Inf2, Iqgap1, Itga5, Jade1, Jade3, Jup, Kank1, Kat7, Kazn, Khnyn, Klhl13, Lama5, Lamb1, Las1l, Lasp1, Lepr,
Lgals3, Lgals9, Lima1, Maged1, Maged2, Maoa, Map4k4, Mbnl3, Mest, Mfge8, Morc4, Mta3, Mtmr4, Mvp, Myh9, Myo1b, Myo1c, Myof, N4bp2, Natd1, Ndrg1, Niban2, Nid2, Nucleolin, Numb,
Obsl1, Otud5, Pabpc1, Palm, Pbx2, Pcbp1, Pdcd4, Pdia3, Pdlim1, Pea15a, Peg10, Pex5, Phf13, Phf8, Phlpp2, Pip4k2c, Plagl1, Plat, Plekha6, Plekha7, Plekhh1, Plvap, Podxl, Poldip3, Prdx4,
Prkci, Prkcsh, Ptbp3, Rad21, Ralbp1, Rbbp7, Rbms1, Rbms2, Rflnb, Ripor1, Rlim, Rnd2, Rnf4, Rnf44, Rpl10, Rpl3, Rrbp1, Rybp, Sdc1, Septin4, Septin8, Septin9, Shisa5, Sin3b, Slc13a4,
Slc2a1, Slc30a1, Slc35f5, Slc38a1, Slc38a4, Slc38a6, Slc39a14, Slc3a2, Slc40a1, Slc4a2, Slc71a2, Slc7a1, Snx9, Spen, Spin1, Stmn1, Stt3a, Tagln2, Tbrg1, Tdrp, Tfrc, Tgm2, Tinagl1, Tjp2, Tmem150a,
Tmod3, Tnrc18, Tns3, Tpcn1, Tpm4, Trim25, Tspan14, Tspan9, Uba6, Ube2h, Ube2o, Ube2z, Unc119b, Unc5b, Vasp, Vat1, Wnk3, Wwc2, Ywhae, Ywhaz, Zbtb10, Zfand2a, Zfp568, Zfp655, Zim1

Gene set: Mapping Allelome Tissue-Specific Allelic GSE75957 18
Study: GSE75957
